ADAL
Homo sapiens, Harmonizome dataset CM4AI KOLF21J CRISPRi Gene Perturbation Atlas

adenosine deaminase-like.  (NCBI Entrez Gene Database, 161823)

Set type: gene perturbation
Association: gene-gene perturbation associations by differential expression of gene A following perturbation of gene B
Measurement: gene expression by RNA-seq

Increased expression (236):
TSSK4, SPINK7, TMEM176B, ADRB2, PON1, DPEP2, TM4SF20, SLC25A47, PTH2, PAX7, SPINK4, CELF6, ENTHD1, NDRG1, SIX6, ZACN, ALB, CLEC12A, ZNF503, ZSCAN5B, SLC26A9, DUXB, SSTR3, TRIM74, RFPL3,
LDHC, SLC22A4, SPAG6, KRTAP12-1, PRSS22, HRG, TPH1, ZC2HC1B, PRG2, TMC8, ACOT12, LRRC61, ANKRD34A, OTUD6A, GCKR, PCDH8, GMFG, SLC28A3, KCNE2, F2, MISP, ASCL5, TLE6, SAXO3, G6PC1,
AANAT, TMPRSS6, TMPRSS5, TRIM31, DOK7, XKR3, SPATA25, OR51M1, SOFU1, ODAPH, TEX46, SPATA31G1, EPCIP, WASL-DT, LRRC8C-DT, REELD1, NOTCH2NLB, CTXND1, TMEM272, EZHIP, LY6K, GCSAM, KCND3, CCDC92, MSX1,
NR1I3, SLPI, ACTA1, HPR, DAO, WNT11, NXPE1, TLR8, PDE1B, RUNX3, CD70, NDP, HNF1B, LTK, GDF9, OR10AG1, C9, PGLYRP3, CCR3, LTBP2, KCNC2, MAB21L2, IFNL4, MCCD1, TEKT5,
P2RX3, C8orf89, EPGN, ZNF843, HK3, CD53, SPINK9, WFDC5, ZP1, EFCAB3, THTPA, ARR3, KLF2, CFI, ADAM7, TMEM204, HLA-DQA1, CTXN2, MESP1, GPR149, KCNA2, ADCY4, HLA-DMB, LAMB4, CCDC78,
EOMES, MB, RIIAD1, PSG8, PRTN3, CRYBA1, TF, NOG, DMRT1, B4GALNT1, IP6K3, LYZ, OTOP2, OTOP3, OR52N4, BARHL2, STOML3, FGF16, SSX1, PADI1, TRPM5, SLFN12L, RGPD5, MT1B, OR13A1,
LIMS3, ABCA13, KCNK16, RP1, APOL1, MROH2A, TRPM2, PTCRA, PRSS55, TMPRSS13, NAT16, TMEM86B, ADGRF5, KCTD12, RBM20, VPS13B, ATP5F1D, HKDC1, RBPJL, PGAP6, PSMB2, IFT46, DRC2, SULF2, MANEA,
SLC22A1, TRO, MIF4GD, ZBTB44, STOM, ECHDC3, H1-3, KPNA7, ZGLP1, RAB36, FGF22, SERTM1, SLC25A37, UBTF, EPDR1, MAP4K2, CHLSN, ZNF133, ZP3, ZC4H2, HPS3, SYCP1, ITIH2, EYA4, GNAZ,
DPYD, YAP1, ATP5F1B, ZNF69, TMEM176A, LIPH, RHOJ, SCAP, ZNF559, SPDL1, NDUFV1, TPD52, SLC35F3, EIF4G1, GLCE, ING5, CCDC138, IGSF3, HS3ST4, LIMK1, DRAM2, METTL25, ACP3, THAP11, GNA13,
PTPRD, CFAP20, SRPRA, GARRE1, CHST12, FN3KRP, TMEM219, CREM, ABR, CCAR2, UBE2N

Decreased expression (118):
WFDC13 PROB1 TSNAXIP1 SLC6A1 TMEM229A THPO CXCL14 LCN2 CAMK2B NGB SLC15A5 RNASEL NPB LHX1 ZBED6 UPP2 VCX SYCE3 RAPSN SCRT2 ZAN NLRP14 ACTA2 ALX4 C20orf204
CASQ1 CCNA1 CXorf58 TNS1-AS1 ABO ANKS4B LIME1 TEKT3 ZC3H11C CD96 ABHD11 PXDC1 GOPC PIGV C2 FOXL2 SELENOO PTPN18 NBPF3 ARHGAP26 CYCS CXCL12 CD79B ALKAL1 VWF
HIP1R GLE1 SAP18 NDUFAF7 KIAA1671 NANS FGF12 ARHGAP10 ZMAT2 GNG12 SRRM2 PAQR5 GTF2IRD2B PLPPR5 CYB5D2 CUL2 BCR CACHD1 CCND2 RPH3A TPP1 DIS3L CCDC194 PURG CERCAM
TRAM2 PCDHGA1 ATAD1 MINDY1 GPHA2 ZSCAN2 SYPL2 NOP16 PRR3 MON1A CNOT3 SCT PPIC CFAP90 NPIPB13 MAPDA CCDC14 NREP RPS6KB1 BIRC6 KLKB1 ANO5 BAG6 ELAPOR2 BTG1
CPNE4 SUMF2 CLN8 TRIM36 ANKRD49 CNOT1 MZT2A SPATA7 HIPK2 DKKL1 INA RNF220 GPC1 CLDN3 UBA6 ZNF570 MCMDC2 HS3ST3B1
